Larotrectinib sulfate_SHP-77
Homo sapiens, Harmonizome dataset Tahoe Therapeutics Tahoe 100M Perturbation Atlas

Larotrectinib sulfate perturbation in SHP-77 cell line (Tahoe Therapeutics)

Set type: drug perturbation
Association: gene-drug perturbation associations by differential expression of gene following drug perturbation
Measurement: gene expression by RNA-seq

Increased expression (100):
PDE10A, SMOC1, CENPF, SINHCAF, PCCA, BHLHE40, KDM3A, BTBD3, NR4A1, ELL2, HNRNPA2B1, TOP2B, JAM3, CAMTA1, ZNF292, CHD7, FAT1, NCKAP1, SSBP2, RAD21, HNRNPA1, AUH, PCSK1, DIP2C, NEDD4L,
SYT13, CCNY, MAP4K5, PDS5B, DYRK1A, RNF145, PDK4, PUM2, XPO1, NCAM1, MKI67, HNRNPU, NAMPT, GPCPD1, AKT3, PLOD2, PPP2R2A, KLHL24, VPS41, BCLAF1, PPME1, PRKD1, ARHGAP32, KAT6A, APBB2,
UBR5, MIS18BP1, CKAP5, DPYSL3, FNBP1L, SERINC1, RB1CC1, MBOAT2, USP3, PHIP, MATR3, EMSY, HP1BP3, H1-4, DGKD, PPP1CB, ZDHHC20, OGA, CDK8, FCHSD2, FMNL2, IRS2, TNKS, NR1D2, PELI2,
NUMA1, SPOCK1, PHF3, BCL6, USP24, ARGLU1, MXI1, HMGN2, ANKRD28, RSRC2, FNIP1, CASC3, MYEF2, COA1, TOP2A, ANKH, CREBRF, NUDT3, BUB1B, LUC7L3, CDK17, ADAM17, MARCHF6, CCNL1, SPAG5

Decreased expression (100):
HSP90AA1, GPC6, GAPDH, ENO1, NRG1, ACTG1, HSP90B1, MCL1, IGFBP5, EGR1, MAP1B, GBE1, ADARB2, KCNB2, NKAIN2, SNTG1, LOC112694756, ESRRG, IGFBP2, TSHZ2, FTL, CALCA, SGIP1, P4HB, RIMS2,
NCKAP5, SMYD3, NBEA, MCTP1, MDGA2, MT2A, VGF, ASPH, CAMK1D, PTMA, STC1, EFNA5, DTNA, RPL8, NALF1, HSP90AB1, CPE, PTCHD4, INHBA, RPLP1, PDIA3, RORA, LINGO2, NDRG1, TENM1,
STXBP5, SETX, EYA2, PABPC1, PHLDA1, POTEF, ZSWIM6, RPS21, RABGEF1, PKM, PITPNC1, KLHL29, S100A9, CDK13, HSPD1, GMDS, CNTNAP2, RPS8, SYT1, LSAMP, ZNF804A, EPHA6, NLGN1, RPL37A, PHF14,
EEF2, ANKRD17, SCG2, RPS25, SIPA1L3, GPC5, SSR2, ERRFI1, HM13, PEG10, CHGA, SDK1, RPS16, ISG15, HUWE1, RPS27A, CHCHD2, CRK, RPL37, PFN1, TOP1, TXNRD1, NELL1, SCFD2, XRCC5
